LJP007 HA1E 24H-dacomitinib-10
Homo sapiens, Enrichr library LINCS L1000 Chem Pert

Set type: genes differentially expressed after treatment with a drug or compound
Resource: https://clue.io/

Up-regulated or higher (92):
- FBLN1 (fibulin 1)
- NUPR1 (nuclear protein 1, transcriptional regulator)
- KCTD12 (potassium channel tetramerization domain containing 12)
- HMOX1 (heme oxygenase 1)
- LXN (latexin)
- ADAMTS5 (ADAM metallopeptidase with thrombospondin type 1 motif 5)
- MLPH (melanophilin)
- DDIT4 (DNA damage inducible transcript 4)
- DDIT3 (DNA damage inducible transcript 3)
- ETV5 (ETS variant transcription factor 5)
- GNPDA1 (glucosamine-6-phosphate deaminase 1)
- CD36 (CD36 molecule (CD36 blood group))
- FOSL1 (FOS like 1, AP-1 transcription factor subunit)
- GPNMB (glycoprotein nmb)
- HLA-DPA1 (major histocompatibility complex, class II, DP alpha 1)
- AMDHD2 (amidohydrolase domain containing 2)
- CEACAM1 (CEA cell adhesion molecule 1)
- SULT1A1 (sulfotransferase family 1A member 1)
- SPRED2 (sprouty related EVH1 domain containing 2)
- CD55 (CD55 molecule (Cromer blood group))
- LDLR (low density lipoprotein receptor)
- NPC1 (NPC intracellular cholesterol transporter 1)
- SLC3A2 (solute carrier family 3 member 2)
- CEBPB (CCAAT enhancer binding protein beta)
- GRN (granulin precursor)
- NEAT1 (nuclear paraspeckle assembly transcript 1)
- GULP1 (GULP PTB domain containing engulfment adaptor 1)
- NMNAT2 (nicotinamide nucleotide adenylyltransferase 2)
- PGD (phosphogluconate dehydrogenase)
- DHRS9 (dehydrogenase/reductase 9)
- SLC16A6 (solute carrier family 16 member 6)
- NQO1 (NAD(P)H quinone dehydrogenase 1)
- MTHFD2 (methylenetetrahydrofolate dehydrogenase (NADP+ dependent) 2, methenyltetrahydrofolate cyclohydrolase)
- LETMD1 (LETM1 domain containing 1)
- XIST (X inactive specific transcript)
- NQO2 (N-ribosyldihydronicotinamide:quinone dehydrogenase 2)
- SPP1 (secreted phosphoprotein 1)
- SPRY2 (sprouty RTK signaling antagonist 2)
- PAN2 (poly(A) specific ribonuclease subunit PAN2)
- CSTA (cystatin A)
- HMGA2 (high mobility group AT-hook 2)
- SNAP25 (synaptosome associated protein 25)
- PHLDA1 (pleckstrin homology like domain family A member 1)
- CDKN1A (cyclin dependent kinase inhibitor 1A)
- DUSP6 (dual specificity phosphatase 6)
- AKR1B10 (aldo-keto reductase family 1 member B10)
- STMN2 (stathmin 2)
- PPM1H (protein phosphatase, Mg2+/Mn2+ dependent 1H)
- PHGDH (phosphoglycerate dehydrogenase)
- ATP2B1 (ATPase plasma membrane Ca2+ transporting 1)
- CTSL (cathepsin L)
- SLC30A1 (solute carrier family 30 member 1)
- FDFT1 (farnesyl-diphosphate farnesyltransferase 1)
- ETV1 (ETS variant transcription factor 1)
- GDF15 (growth differentiation factor 15)
- WARS1 (tryptophanyl-tRNA synthetase 1)
- VAT1 (vesicle amine transport 1)
- BHLHE41 (basic helix-loop-helix family member e41)
- ARHGEF2 (Rho/Rac guanine nucleotide exchange factor 2)
- KYNU (kynureninase)
- RRAGC (Ras related GTP binding C)
- PLPBP (pyridoxal phosphate binding protein)
- KCNN4 (potassium calcium-activated channel subfamily N member 4)
- M6PR (mannose-6-phosphate receptor, cation dependent)
- TXNRD1 (thioredoxin reductase 1)
- SLC7A11 (solute carrier family 7 member 11)
- CREG1 (cellular repressor of E1A stimulated genes 1)
- HSD17B2 (hydroxysteroid 17-beta dehydrogenase 2)
- CHAC1 (ChaC glutathione specific gamma-glutamylcyclotransferase 1)
- GLRX (glutaredoxin)
- PLPP2 (phospholipid phosphatase 2)
- SCPEP1 (serine carboxypeptidase 1)
- HMGA1 (high mobility group AT-hook 1)
- KCNJ2 (potassium inwardly rectifying channel subfamily J member 2)
- TPP1 (tripeptidyl peptidase 1)
- HMGCS1 (3-hydroxy-3-methylglutaryl-CoA synthase 1)
- EMX2 (empty spiracles homeobox 2)
- CHI3L1 (chitinase 3 like 1)
- L1CAM (L1 cell adhesion molecule)
- SLC20A1 (solute carrier family 20 member 1)
- DCLK1 (doublecortin like kinase 1)
- ASNS (asparagine synthetase (glutamine-hydrolyzing))
- AKR1C2 (aldo-keto reductase family 1 member C2)
- FTH1 (ferritin heavy chain 1)
- SOX9 (SRY-box transcription factor 9)
- IDH1 (isocitrate dehydrogenase (NADP(+)) 1)
- SQSTM1 (sequestosome 1)
- IFRD1 (interferon related developmental regulator 1)
- SCG5 (secretogranin V)
- AKR1C1 (aldo-keto reductase family 1 member C1)
- SOWAHC (sosondowah ankyrin repeat domain family member C)
- GALE (UDP-galactose-4-epimerase)

Down-regulated or lower (96):
FHL1 MAGED1 FILIP1L LOXL1 TGFBI TUBA4A TOP2A PGM1 PRPF4 CCL2 BASP1 HOPX MYBL1 ID1 ALCAM EPHA3 IGFBP5 ZNF274 NRN1 PRKAR2B IGFBP4 CCNA2 CCDC92 BNIP3 IDH2
CADM1 SYNPO HILPDA RHOB IL32 AMFR BGN PRDX4 GYS1 TUBB ID3 MXRA7 AUTS2 FSTL1 MGP PGK1 ACOT9 COCH CD58 PGAM1 CD24 PCP4 CAPZB KIF20A PDGFC
SEMA3C COL4A1 BIRC5 TK1 PTMA EGLN3 PRSS23 FIS1 SEPTIN11 UAP1 TPM1 VDAC1 TIMP3 ZBTB18 COMP PLOD2 ENO1 KRT10 PRPS1 FBN1 CAV1 PALLD IGFBP3 COL5A1 STMN1
SPARC TNS1 SDC2 ACTB TNC SERPINA1 TSPAN13 SERPINE1 NFKBIA THBS1 SLC2A1 TAGLN2 PLA2G2A DCN TNFRSF9 MARCKS ANXA6 COL1A1 DPYSL3 VCAM1 LUM
